Gene set: LJP007 MCF7 24H-mitoxantrone-10
Species: Homo sapiens
Database: Enrichr library LINCS L1000 Chem Pert
Set type: genes differentially expressed after treatment with a drug or compound
Resource: https://clue.io/

Up-regulated or higher (103):
ADK, AK2, ALDH1A3, ALDH5A1, ALDOA, ANXA10, ANXA11, APOD, ASPN, ASRGL1, BAG1, BLNK, C1orf54, C1QTNF3, CAV2, CCL5, CCN2, CD81, CDH1, CHI3L1, CHST1, CLCN3, CLPX, COL11A1, COL5A2,
COTL1, CTSB, CTSL, CTSO, CXADR, CXCL8, CYP2E1, DBN1, DDAH1, EIF1AY, EIF5A, EMP1, ENO1, EPCAM, EPHX1, EXPH5, FAM120A, FAM149A, FAM3C, FOLR1, FOSB, GALNT12, GPX1, GRIA2, GSTP1,
HLA-DQA1, HLA-DQB1, HMGA1, HMGB1, HSD17B11, IGFBP7, IKZF1, KCND3, KCNMA1, LOXL2, LRBA, MAOB, MET, MGLL, MICU2, MMP7, MPDU1, MT1E, MT1M, NEBL, NNMT, OSBPL8, PDE9A, PHLDA2, POMP,
PPIF, PPP1R1A, PRG2, PRKACB, PRKAG2, PRR7, QDPR, QPCT, RGCC, RPS4Y1, SAP18, SEL1L3, SERPING1, SLC1A1, SORD, SPINK2, STOM, TAX1BP1, TGFA, THY1, TM9SF3, TMEM158, TTC3, UCHL1, YBX1,
YBX3, YTHDF1, ZMAT3

Down-regulated or lower (120):
DLK1 IDI1 ARID4B MED21 TFAP2A MTERF3 NR1H2 TBL1XR1 KLK5 EFNA1 FZD7 PACSIN3 HSPA6 SLC38A2 XBP1 TFAP2C CCNA2 DPYSL2 ZBED8 PLPP3 GCH1 MREG MARCKS CGRRF1 GATA3
ID3 TLE1 CD24 EFS BAMBI ELP1 VGLL4 LRIG1 BTG1 SMAD7 POLG2 FOXJ3 JCHAIN CHORDC1 TPBG KRT14 CDK7 RSRP1 DNAJA1 PSRC1 SIAH2 MATN2 TM4SF1 MKNK2 B3GNT1
TSKU KIF2C TOX3 CANT1 NFKBIA DNAJB1 BAG3 CCNF MED17 NGDN MGP DCPH1 SOCS1 CDKN1B YWHAE CD200 VEZF1 CPB1 GJA1 TBP PHF20 C2CD5 ARHGEF3 CCNG2 CDKN1C
CALML3 TNS3 NET1 TACSTD2 DICER1 PCNA NCK1 NOP56 HSPA1A SOX4 PLAGL2 HSPA8 LPAR6 NAT1 MYC JUNB IER3 JMJD6 FASTKD5 GSPT2 TOB2 CEACAM6 PARP2 CEBPA PEG10
H2BC8 PLCXD1 CDC42EP4 METTL3 PLEKHF2 MAPKAPK3 EIF5 NCOA3 JADE2 TIPARP ALDH3B2 LY6D ABCF3 FCGBP NUP62 ISG20L2 SUV39H1 TIMM9 PDLIM1 AUTS2
